Cell-essential genes in Caki-1
Homo sapiens, BioGRID ORCS

To identify gene hits at an FDR < 0.05, ORCS estimated FDRs for the CERES Avana dataset using customized gold-standard positive and negative sets of genes. The custom positive set included genes essential in at least 90% of cell lines in both the CERES Avana dataset (PMID:29083409) and the 10 lines included in Bertomeu et al. (PMID:29038160). The custom negative set included genes essential in zero cell lines from one of the two datasets and in <=10% of the other dataset.

Cells: Caki-1 (Renal Cell Carcinoma Cell Line)
Setup: Timecourse, 21 Days
Phenotype: cell proliferation
Library: Avana (CRISPRn, knockout, Cas9)
Format: Pool, negative selection
Genes scored: 17670
Analysis: CERES
Hit criterion: Score.2 (FDR) < 0.05
Study: Meyers RM (2017), PMID 29083409

Hits (1624):
RAN, TBC1D3C, PSMA3, SS18L2, SARS1, EEF2, EIF2S1, PSMB3, RPL23, RPL37, PSMA6, SNRNP200, PCNA, COPB1, RPL12, SNRPB, POLR2J, FAU, TXNL4A, AARS1, SNRPD1, RPL4, PSMD7, WEE1, LSM2,
PRPF8, XRCC6, H3C15, CDC45, RACK1, CDC27, DPAGT1, RPS29, POLR1C, CHAF1B, YRDC, POLR2L, RPS11, KPNB1, CDCA8, POLR2I, RPS20, CCT3, KIF11, SF3A1, PSMD6, FARSB, RNGTT, CDC5L, PRPF19,
CDC16, OSGEP, AIRIM, RPL27, POLR3K, HAUS1, TRMT112, ETF1, RPL7A, CDC123, HNRNPK, PSMA1, SNRPA1, RPL11, RRM1, PSMB6, DDX49, UTP4, SMU1, EIF3G, RRM2, BUB3, PSMB4, LUC7L3, POLR3A,
WDR43, TBC1D3H, CDC20, ESPL1, SRSF2, DBR1, MYC, MMS22L, ZNHIT2, DONSON, COPB2, POP5, TSR1, INTS11, RUVBL1, GINS2, NIP7, RPP21, RPS15A, DYNLRB1, RUVBL2, DNAJC17, ANKLE2, RPL19, DDB1,
SUPT6H, RPS13, PSMD14, CIAO3, ATP6V1B2, RPL9, RFC3, POLE2, BUD31, MED30, PWP2, ATP6V0C, SFPQ, VCP, GSPT1, SNRPF, SNAPC1, PAFAH1B1, VPS25, TMED7, SF3B4, SRSF7, WDR75, RPS6, NACA,
EIF5, LRR1, PSMA5, COPG1, CCT4, CDK1, DDX56, SBDS, CHMP6, SF1, RPL18, XPO1, SUPT5H, POLR3H, SF3B3, SF3B5, HNRNPC, POLE, DAD1, PRPF38B, ANAPC11, SPC24, SNRPE, PABPN1, PHF5A,
YARS1, CRNKL1, PRELID1, SNRPD2, XAB2, CLNS1A, RPA2, MED11, CDC7, CENPW, HSPA9, POLR2E, TARS1, MAK16, EIF4A1, PDRG1, RPL10A, SF3A2, MARS1, RPL5, NCBP2, SLC39A7, PUF60, DUT, ZMAT2,
RPL32, UTP15, RPL14, PDCD2, KARS1, RACGAP1, BRF2, MIS18A, PRIM1, EIF3A, PPWD1, SENP6, TCP1, SSRP1, CDK7, CPSF4, SRBD1, POLR2C, LONP1, POLD3, RABGGTB, NARS1, RBM8A, EIF3CL, WDR82,
RPS3, SOD1, MIS18BP1, DTL, GINS1, ZPR1, EXOSC8, RSL24D1, RPL18A, CHAF1A, UBL5, EIF3B, PLK1, PSMA7, LYRM4, INTS3, H3C13, CRCP, RPL6, ARCN1, NEDD1, RPS17, PSMD4, CTCF, NELFB,
BUB1B, RPS24, POLR1A, SEC61A1, PPP1R8, RMP64, RPS25, NCAPG, YJU2, BUD23, LSM7, IARS1, QARS1, DHDDS, TAF6, RPS9, PFDN2, POLR3B, RPL17, RPA1, U2AF2, TOP2A, RPS12, SAP30BP, CCNA2,
NUS1, AFG2B, DHX37, COPS6, POLR2A, RPL24, POLR2B, TINF2, CWC22, PCF11, CSNK2B, TRNT1, RFC2, RNPC3, HAUS5, GTPBP4, INTS9, ORC6, CHMP2A, CACTIN, NFS1, SAE1, CKAP5, PMPCA, FMC1-LUC7L2,
CNOT3, RPLP0, TRAPPC3, RPS27A, RPS16, SNW1, MDN1, CHEK1, RBM22, RBM25, CHERP, NOP56, PRPF31, TIMELESS, COPA, PSMB5, RPL8, CDC42, PELP1, TPX2, RPS3A, RPL27A, TIMM10, ST20-MTHFS, PRC1,
RPL3, URB1, EIF4A3, HNRNPH1, RPS19, ALDOA, ALG2, RBM39, RPP40, BYSL, HEATR1, SMG6, RPS8, SPOUT1, DHX8, TUBGCP2, DDX41, CLP1, UBTF, RRN3, RPS18, GTF2B, WDR18, PSMC6, MTREX,
SEC13, CIAO1, SRP14, LTO1, SRSF11, COG3, PSMA2, H2BC11, TOMM22, SNRNP25, ATP6V1F, NOL10, WBP11, SF3A3, PCBP2, GEMIN5, PSMC5, RPL36, FBXO5, TAF8, UBR4, PSMG4, RPAIN, YARS2, ECD,
RAE1, CDC23, SNAPC3, PSMD3, PSMC2, IK, MTOR, RPL7, VPS41, RPLP2, SDE2, SF3B2, RBBP8, MASTL, ESF1, RBM17, DNAJC9, LSM8, MRTO4, MED8, PAXBP1, CHD4, HSPE1, RPL23A, RPL35,
DHX33, TICRR, BMS1, PSMC3, MCM2, FOXD4, POLR2D, EIF1AD, TBCB, NEDD8, MTBP, HDAC3, EXOSC6, EIF3D, SART1, NUDT21, BCAR1, ARMC7, DYNC1H1, FBL, MCM5, SNRPG, ZBTB11, DDX47, PDCD11,
RPAP1, TRIAP1, ATP6V1A, CENATAC, PRPF38A, TRAPPC1, ECT2, INCENP, RPS28, CCT2, CCND1, SNAPC5, CRKL, ELP5, WDR74, HNF1B, TRRAP, PPP1R10, TBCC, PRPF6, NUF2, FERMT2, CPSF1, PSMA4, MFAP1,
NRDE2, SRSF3, HARS1, INTS1, INTS5, RPL31, CARS1, PRMT5, UQCRH, NOP2, PAK1IP1, WDR46, CDT1, DDX23, GRB2, NOL6, ACTR1A, PAM16, INTS4, WDR5, THAP1, ACTR2, ELP6, BIRC5, USP5,
NUP205, COPS5, U2AF1, RPL13, SRP54, DDX55, CDCA5, SETD1A, RPS15, SRRM2, TUT1, SNRPC, TLN1, SMG1, THOC7, MDM2, TONSL, UBA2, MRGBP, UBE2M, VARS1, SBNO1, SF3B1, TERF2, PPP2R1A,
WDR77, BRIX1, CLTC, NCBP1, KRI1, PSMD11, TNPO3, MCM4, GPN2, PSMD13, GPN3, EEF2KMT, RRP12, ERH, NUDT4, SASS6, EIF2B3, KCMF1, TOMM40, RGPD6, RAD21, ATP6V0B, SYF2, ROMO1, HINFP,
ATP2A2, RBBP6, SCFD1, TAF7, DDX54, RPS2, SMC2, EFTUD2, PPP1R2, PRPF3, CIAO2B, POLR2F, NCAPD3, NDUFA11, USP36, SNAPC2, ILF3, HSPA5, PPP1R15B, RIOK1, NIFK, DDX51, PDAP1, SNU13, NOP9,
ANKRD20A2P, ATP6V1G1, CAPZB, TXN, ANAPC2, AURKB, NUP43, PSMD1, TUBB, UFD1, ZNHIT3, YKT6, FAM86B1, SON, SUPT16H, PRMT1, COPS3, TTC27, ALG11, BORA, WARS1, C19orf53, PTPN23, SMN2, POLD1,
MED26, KIF23, NCAPG2, ELL, POLR1E, EIF3I, MCM7, CNIH4, INTS6, ACTL6A, PAF1, GPN1, KANSL3, ARL2, ISCU, NAA50, XRN2, PCBP1, ELP1, TUBA1C, GGPS1, UTP18, KTI12, USP7, ILF2,
ANAPC4, GUK1, HSPD1, TAF1C, PI4KA, EEF1A1, WDR55, CDC37, MED17, RABGGTA, GTF2E1, ALG1, RUMY2, RPL41, TUBGCP4, RPL37A, IPO9, AURKA, DDX10, HYOU1, MRPS23, EXOSC4, NOP16, LSM3, NDC80,
DCTN5, BRF1, TRAPPC8, BUD13, SCAP, DNM1L, PMPCB, PSMB2, RAD9A, NOC3L, PLA2G10, EXOSC10, NUP85, FCF1, RCC1, TPR, RPL26, RPS5, DHX15, RSL1D1, PFDN6, CHMP5, CDC6, RPL15, PKMYT1,
MED22, CCT8, GOSR2, PGBDF, RRS1, MVK, GNL2, TUBGCP5, PHB1, MRPL4, ISY1, YY1, RPP30, RPS14, PPP4C, NOC4L, MAD2L2, NOP10, TAMM41, KRR1, SLC7A6OS, ABCF1, NUP133, DCTN6, IMP4,
NUP93, EP400, IMP3, MOCS3, IPO7, ANAPC1, CHCHD1, EIF4E, COPE, EIF3M, NPLOC4, WNK1, RPAP2, HYPK, PSMC1, VHL, RBM48, RBBP4, ZNF407, POLR1H, PMF1, GFER, KIF18A, SMC4, MRPL21,
POLR3F, UTP20, SMG5, RPN2, TMA16, NOL9, RPF1, RTCB, SNRNP27, TICAM2, NSMCE3, GSTT2B, SPC25, MRPS21, DDX42, SYS1, GTF2A2, INTS7, MPHOSPH10, NHLRC2, UTP3, DDX27, HNRNPU, NUTF2, USPL1,
XPO5, SNRNP70, RPN1, BANF1, DDX24, PIK3C3, TMEM258, BCLAF1, POLR2K, ELAC2, ZNF207, SNIP1, WDR48, METTL16, RBM19, URM1, COPZ1, SSU72, GARS1, EXOSC3, RBM28, GTF3A, FEN1, CSTF1, ATP1A1,
TANGO6, ZNF574, OR4F4, NLE1, POLR2H, WDR3, KRABD5, SUPV3L1, TUBGCP3, NSF, CPSF2, NAPA, NOB1, WDR7, PSMB1, EIF2B2, NOL7, PRPF4, NUP155, PGS1, DYNC1I2, ELOB, POLR2G, TOP3A, CENPN,
RBAK-RBAKDN, CCNH, TERF1, EIF2B4, COPS4, AHCYL1, ANAPC5, EMC3, COPS8, CENPK, CCDC86, DHX16, ELP3, SEC16A, NDUFAF8, THOC3, ATP6V1E1, HAMP, SRP72, ALG14, GTF2F2, BRD4, MAT2A, HSD11B1L, RIOK2,
NCAPD2, EIF3E, NDOR1, EIF6, DPH3, NOTCH2NLA, NVL, CDK9, MCM3, SPCS2, CDAN1, NAT10, ZNF830, MRPL41, MYBBP1A, CSE1L, TTI2, POLA2, CHCHD4, CMTR1, TIMM44, GPX4, TUBG1, SLU7, RPSA,
DDX18, SERF2, FAAP20, MRPS16, GTF2A1, KRTAP5-7, PTPA, GET3, SAP18, SEH1L, CEP131, MST1, GINS4, ANLN, SEPHS2, HNRNPM, DNTTIP2, SART3, GGNBP2, NUP214, NDC1, PPP1R11, SYMPK, HSD17B12, TAF5,
729574, NUCLEOLIN, TM7SF2, OSTC, ZNF492, U2SURP, FNTB, CINP, ATP5F1B, RPP14, EWSR1, MMS19, GINS3, CFAP298, GTF2H4, ZNG1C, PELO, METAP2, NOP58, PYM1, RRP7A, NMD3, OVCA2, PSMG1, NCAPH2,
PLRG1, CUL2, TRAPPC4, VPS13D, CRK, METTL3, CDIPT, DDOST, RPA3, KIN, VIRMA, ERCC2, MEX3A, ARMC6, SGO1, NOP14, SLC25A10, TRAIP, IPO11, RFC5, AQR, TBCA, SNF8, GRPEL1, RBM14,
WDR12, PPAN, AK6, UBC, DNAJC8, RPS23, EIF4G1, NFYC, CTNNBL1, SACM1L, ZMAT5, SNUPN, NDUFAB1, GMPPB, PSMB7, PPA1, KAT8, ANKRD11, POTEG, GRWD1, CCT5, CEP43, ELOA3BP, MARS2, PPP1CA,
WDHD1, EIF3H, TOE1, TUBGCP6, MED7, PSMD2, ABHD11, MED6, FARSA, RPL38, TMEM240, MRPL45, EMC1, EXOSC2, GPS1, GTF3C1, SHQ1, BRD8, NXF1, CIAPIN1, TBL3, MNAT1, RAD54L, EIF1, NFYB,
POLD2, PHB2, TARDBP, SURF6, ELMO2, CHMP4B, CSTF3, PRELID3B, TOMM20, ESS2, EIF2B1, STRAP, UNC50, BOP1, SMC3, TSEN2, AHCTF1, CHORDC1, LETM1, LSM4, DDX11, SEPSECS, LSG1, EEF1G, VPS51,
FGF10, SDHD, GAPDH, NAA15, PWP1, SPCS3, GLE1, SUGT1, AFG2A, H2BC4, CCDC59, RNPS1, PPIL2, VPS37C, RPL7L1, SIN3A, CTDP1, NUP62, HMGN2, DENR, AAMP, DCLRE1B, RRP9, LAMTOR2, POLR3D,
NUBP1, SUMO2, YPEL5, WDR1, NBPF3, NUP88, HIRA, H2AC4, EMC4, MCM3AP, PCID2, AKIRIN2, DARS1, RNF4, CACNB3, ACTR8, EBNA1BP2, EMC7, PKM, ABCE1, DMAP1, POP7, DTYMK, NSA2, NUP160,
TTK, FIP1L1, MRPL34, H2BC13, CUL1, TTF2, ADRM1, UBA5, RHOQ, SUGP1, PRPF40A, MRPL12, ARPC3, ORC1, SMNDC1, RPF2, PSMD12, DDX6, YBX1, SPDL1, PDCL, RPLP1, TOP1, ZBTB35, NUP153,
TOPBP1, TCERG1, JAZF1, NKAPD1, LINC02875, SKA3, GMNN, H2AX, TPI1, WDR24, MRPL27, EPRS1, VPS18, ZC3H8, VMA12, CDK11A, MRPL14, STIL, PPP2R3C, POP1, PLK4, TRAPPC11, NPAT, HMGCS1, PPIL4,
RFT1, THOC5, SNRNP35, DCTN3, TTC1, SRRM1, PSMG3, DDX21, POGZ, PFN1, H2BC18, GOLGA8K, RCL1, KLC2, LARS1, ZNG1B, ADAT2, SRFBP1, SRCAP, TARS2, CDC42SE1, DNAJC11, NCAPH, KANSL2, DHX9,
SEM1, RANGAP1, MCM6, COASY, LRRC37B, THOC1, GNL3, CCNB1, ZNF253, DPY19L2, TSSK6, PES1, H2AC12, RHPN1, RPE, GOLGA6L1, PPP4R2, GGTLC2, CTU2, SERINC4, POLR3E, MRPL39, ZNHIT6, RSAD1, RPL34,
RPL17-C18orf32, ACTG1, NUP107, EEF1B2, NAE1, MRPL53, ARIH1, PSME1, UPF1, AFG3L2, MRPL49, MRPS7, MLST8, GBF1, UBE2D3, PPARGC1B, HAUS4, FAM32A, RAD51D, NRBP1, PGPEP1, METTL14, FNBP4, HAUS6, TFIP11,
TRAPPC5, H2AC20, TEDC1, NUDC, ARGLU1, ITGAV, SRP19, EIF2B5, MEPCE, CMPK1, WDR25, DHPS, ZBTB17, LAMTOR4, RPTOR, ARGFX, NOL8, NRF1, CHTF8, OR11H1, ACIN1, EXOSC1, CSDE1, GATAD2A, EPOP,
NUMA1, STX18, TAF1D, HAPSTR1, MEN1, ANAPC13, PYROXD1, NPIPA1, PRKRA, MRPL2, CPSF3, TIMM13, TMSB10, FAM25G, OGFOD1, ZNF442, LRRC37A3, RFXANK, HAPLN2, RMI1, UBAP1, NHP2, MTRNR2L8, CDK4, ANKRD36,
CTXN1, BORCS8, SEC63, METTL1, XYLT2, ZNF687, CATSPERD, MED4, ICE2, SEC61G, CCT6A, FDXR, MICOS10, RAD51, MRPL43, PROCA1, SCNM1, PDCD6, PTPN11, RTF1, EIF2S2, WWTR1, TIPIN, TAF10, TNS3,
DDX5, ATL2, RBM42, ATP5ME, ELP2, LENG8, GTF2E2, FBN3, PGD, LINC03124, SINHCAF, ALG8, AQP7, TUBB8, SPMIP6, KAT5, RRP36, MIOS, DEXI, LTB4R2, DNAAF10, STX5, HAUS3, UBE2O, EXOSC7,
HAUS8, CNOT1, MED29, IFITM3, MRPL33, TSEN34, AHCY, VPS33A, TMEM82, PPIE, NUP98, TIMM29, LCE1C, PRRC2A, COX15, RBBP5, TUBB4B, RAC1, KCTD2, REX1BD, USP8, BANP, MRPL35, SRF, IPO13,
SPTLC1, SNRPD3, PPIL1, CXCL14, CSKMT, TBP, TPT1, CTBP2, NOP53, MED9, SLC35B1, INS, YJEFN3, SPDYE2, SDHAF2, RAD17, H2BC6, ZMYND8, OTOP1, SNAPC4, DPM2, RNMT, CCDC174, TEN1, PPP2CA,
DDN, C17orf75, PTCD1, CDC40, UBE2L3, SKIC8, LIMD2, MED18, CWF19L2, SMG8, MAX, ACTR6, POLR1B, ATF4, MVD, ZNF559, UBA52, RANBP3, PPP1R7, SRSF6, TBC1D3B, H2AZ1, RRP1, SCYL1, SRP68,
CCNK, DIMT1, YJU2B, NDUFB6, PDS5A, CDK2, URI1, ANAPC15, ABT1, BICDL2, POLR1F, RPS7, PC, E4F1, RHOA, GTF3C2, EXOSC5, SKP2, DIS3, GEMIN7, HLA-C, NOM1, TSPYL5, PHAX, ZNF692,
RNF8, UPF3A, EPN3, CCAR1, DIDO1, PPP1R12A, JMJD6, GPR61, COX17, NFATC2IP, DNAJA3, MRPS14, TSEN54, CAPS, NR2C2AP, ARL4D, LTV1, ZFC3H1, RPS27, PPIA, RTRAF, NBPF11, MCMBP, HAX1, DDX19A,
PSTK, BDP1, TULP1, TEX10, RAB7A, PHF12, CENPE, PAX8, TSG101, TRA2B, PPM1E, VPS28, WDR83OS, GPI, REV3L, RPS19BP1, STRIP1, PNKP, RPAP3, EFL1, MRPL10, MICOS13, ZC3H10, GAS2L2, RBM4,
UBE2I, OIP5, LAMTOR3, H2BC14, UFM1, MYH9, RCC1L, TNNT2, CYC1, EIF4B, CYP27B1, PPP6C, TSFM, SF3B6, ATR, ATP5MF, SPTSSA, PARS2, FBLIM1, ASF1B, SOCS3, CFL1, RMND5A, ELL3, TIMM23,
CYCS, PIGH, C19orf38, DR1, EIF5A, EIF3J, PFDN5, KLF16, UBALD1, VMP1, NOPCHAP1, SOS1, PREB, ESRRA, SRSF1, EXOC5, CHLSN, NUCB1, CAP1, CDC73, NOC2L, SARNP, IARS2, PABIR1, PABPC1,
ARPC4, PTK2, THAP11, DDX20, RNF20, KIF27, RAB6A, AATF, YEATS2, DOHH, DCTN2, HMGCR, ACD, ICE1, CSNK1D, CENPA, CLPS, DHODH, SIVA1, PDCD5, ATP6V1H, CEP192, DAXX, PRUNE1, COG1,
CYS1, TGS1, GPX2, NAGLU, GET1, NUDT22, LSM6, PYCR1, SRPRA, MRPL16, POLG2, YEATS4, UBA3, MAU2, DENND1C, MBTPS1, FNTA, TMED2, DICER1, STON1-GTF2A1L, ZFR, CCDC137, METAP1, FRG2, MGAT2,
RTTN, CARM1, SFSWAP, KRTAP4-2, MRPS10, PEDS1-UBE2V1, CNOT2, CENPP, WTAP, ZNF468, RBMXL1, BAP1, XRCC3, MXRA7, ATP6V1C1, PARD6B, PEX1, PFDN1, RBX1, ADNP, IFITM2, DERL2, ZNF335, UTP25, HCRTR1,
USH1G, NUBP2, HM13, UTP23, STARD7, COG8, CCNL1, USP39, ATP5F1D, KLF7, KHSRP, MRPS31, SDAD1, PIGS, GALK1, PTPMT1, NDUFB4, RELA, NPEPPS, HNRNPR, CDK6, EXOC7, SDC1, ANGPTL6, ITGB7,
RPL36AL, TTI1, NDUFS5, DLG1, GAR1, C9orf78, MRM1, WDR26, DROSHA, AARS2, ZNF676, VPS4A, TAF13, TMED8, NCOA4, REEP1, INTS12, EIF3L, TMEM52, ACTR10, ATP13A1, PIGB, CTR9, PDPK1, CAMLG,
HNRNPL, GTF2H2C, CCNL2, CDC25A, GTF2H1, EIF4G2, MYBL2, PTCD3, PYGM, TAF4, NUDCD3, SLC7A5, SKP1, NEK2, UPF2, ZNF816-ZNF321P, ACTR5, LOC7795, AASDHPPT, TRIM49C, MRPS5, SPATA31A6, PNN, DPPA5, CENPX,
SUDS3, NPIPA5, PARD3, TBCE, COX7C, CDC26, USP37, IER3IP1, CRAMP1, EXOC3, AGAP6, TVP23C, SAFB2, YTHDF2, POU5F1B, COX6C, FXN, DCTN4, NPM1, TEPSIN, MFSD11, MRPL9, WDR70, TIMM9, AP1M1,
CRLS1, TLCD1, VPS35, HJURP, TFRC, BUB1, GEMIN6, HOMER3, SRRT, FAM133B, GALP, SSBP3, EGLN2, EDC4, NOLC1, ANKRD17, SREBF1, NAA25, RANBP2, CEBPZ, PPRC1, WBP4, MYO19, ESPN
